# CPC016 NPC 24H-zm 323881 hydrochloride-10.0

Organism: Homo sapiens
Source: Enrichr library LINCS L1000 Chem Pert
Set type: genes differentially expressed after treatment with a drug or compound
Resource: https://clue.io/

Up-regulated or higher (45):
- ACD (ACD shelterin complex subunit and telomerase recruitment factor)
- ADCY2 (adenylate cyclase 2)
- ADH5 (alcohol dehydrogenase 5 (class III), chi polypeptide)
- ADSS2 (adenylosuccinate synthase 2)
- AKAP13 (A-kinase anchoring protein 13)
- ALOX5AP (arachidonate 5-lipoxygenase activating protein)
- AOX1 (aldehyde oxidase 1)
- ASRGL1 (asparaginase and isoaspartyl peptidase 1)
- ATP2B1 (ATPase plasma membrane Ca2+ transporting 1)
- BRD4 (bromodomain containing 4)
- C5 (complement C5)
- CCL25 (C-C motif chemokine ligand 25)
- CEP76 (centrosomal protein 76)
- CROCC (ciliary rootlet coiled-coil, rootletin)
- CTF1 (cardiotrophin 1)
- DLEC1 (DLEC1 cilia and flagella associated protein)
- DNAH9 (dynein axonemal heavy chain 9)
- DNMT3L (DNA methyltransferase 3 like)
- DRD2 (dopamine receptor D2)
- DYNC2LI1 (dynein cytoplasmic 2 light intermediate chain 1)
- EDA2R (ectodysplasin A2 receptor)
- EDEM1 (ER degradation enhancing alpha-mannosidase like protein 1)
- GPD2 (glycerol-3-phosphate dehydrogenase 2)
- GRID2 (glutamate ionotropic receptor delta type subunit 2)
- GYS1 (glycogen synthase 1)
- ITGB6 (integrin subunit beta 6)
- MVB12B (multivesicular body subunit 12B)
- NALF2 (NALCN channel auxiliary factor 2)
- NR0B1 (nuclear receptor subfamily 0 group B member 1)
- NR0B2 (nuclear receptor subfamily 0 group B member 2)
- PKLR (pyruvate kinase L/R)
- PLXNA1 (plexin A1)
- PRKAG2 (protein kinase AMP-activated non-catalytic subunit gamma 2)
- RBM15B (RNA binding motif protein 15B)
- RPA1 (replication protein A1)
- RPA2 (replication protein A2)
- RPL18 (ribosomal protein L18)
- RREB1 (ras responsive element binding protein 1)
- RRP8 (ribosomal RNA processing 8)
- SLC27A3 (solute carrier family 27 member 3)
- SNCA (synuclein alpha)
- SOX11 (SRY-box transcription factor 11)
- SYNGR3 (synaptogyrin 3)
- TAF4 (TATA-box binding protein associated factor 4)
- XK (X-linked Kx blood group antigen, Kell and VPS13A binding protein)

Down-regulated or lower (12):
ACO2 ACOT9 ALDH6A1 ATOSB ATP2B4 BRF2 CD59 EPB41L1 GM2A PPAN PSMG1 TGFB1
